Organism: Homo sapiens
Source: Harmonizome dataset Carcinogenome Chemical Perturbation Carcinogenicity Signatures
Set type: small molecule perturbation
Association: gene-small molecule perturbation associations by differential expression of gene following small molecule perturbation
Measurement: gene expression by L1000 assay

Increased expression (62):
- USP6NL (USP6 N-terminal like)
- MAMLD1 (mastermind like domain containing 1)
- STXBP1 (syntaxin binding protein 1)
- FHL2 (four and a half LIM domains 2)
- TSPAN6 (tetraspanin 6)
- TIMM17B (translocase of inner mitochondrial membrane 17B)
- ABTB2 (ankyrin repeat and BTB domain containing 2)
- ACBD3 (acyl-CoA binding domain containing 3)
- FKBP14 (FKBP prolyl isomerase 14)
- PKIG (cAMP-dependent protein kinase inhibitor gamma)
- SRC (SRC proto-oncogene, non-receptor tyrosine kinase)
- IER3 (immediate early response 3)
- PAQR4 (progestin and adipoQ receptor family member 4)
- TMEM41B (transmembrane protein 41B)
- MELK (maternal embryonic leucine zipper kinase)
- DUSP4 (dual specificity phosphatase 4)
- ALDOC (aldolase, fructose-bisphosphate C)
- EDEM1 (ER degradation enhancing alpha-mannosidase like protein 1)
- RFC5 (replication factor C subunit 5)
- GSTZ1 (glutathione S-transferase zeta 1)
- POLR2B (RNA polymerase II subunit B)
- IL1B (interleukin 1 beta)
- NCK2 (NCK adaptor protein 2)
- UGGT2 (UDP-glucose glycoprotein glucosyltransferase 2)
- SATB1 (SATB homeobox 1)
- C1QL1 (complement C1q like 1)
- MCUR1 (mitochondrial calcium uniporter regulator 1)
- NECTIN2 (nectin cell adhesion molecule 2)
- EPN2 (epsin 2)
- DGKD (diacylglycerol kinase delta)
- CYTH1 (cytohesin 1)
- PACSIN3 (protein kinase C and casein kinase substrate in neurons 3)
- PFKFB3 (6-phosphofructo-2-kinase/fructose-2,6-biphosphatase 3)
- UBAP1 (ubiquitin associated protein 1)
- MFSD6 (major facilitator superfamily domain containing 6)
- RHOBTB2 (Rho related BTB domain containing 2)
- BST2 (bone marrow stromal cell antigen 2)
- LRP10 (LDL receptor related protein 10)
- SERPINE1 (serpin family E member 1)
- C2CD2 (C2 calcium dependent domain containing 2)
- MAFG (MAF bZIP transcription factor G)
- H1-0 (H1.0 linker histone)
- CLCC1 (chloride channel CLIC like 1)
- PIBF1 (progesterone immunomodulatory binding factor 1)
- PYGL (glycogen phosphorylase L)
- INSIG1 (insulin induced gene 1)
- G0S2 (G0/G1 switch 2)
- CD70 (CD70 molecule)
- MYDGF (myeloid derived growth factor)
- SLC35F2 (solute carrier family 35 member F2)
- GLRB (glycine receptor beta)
- ADIPOR2 (adiponectin receptor 2)
- SLC2A6 (solute carrier family 2 member 6)
- SH3D19 (SH3 domain containing 19)
- WNT5A (Wnt family member 5A)
- YTHDF1 (YTH N6-methyladenosine RNA binding protein F1)
- GLRX (glutaredoxin)
- LIF (LIF interleukin 6 family cytokine)
- TLE3 (TLE family member 3, transcriptional corepressor)
- TASOR2 (transcription activation suppressor family member 2)
- WASF3 (WASP family member 3)
- SMAD3 (SMAD family member 3)

Decreased expression (97):
GRWD1, YARS2, SLC25A46, HSD17B11, ADRB2, CCNB1, DNM1L, CDK4, NISCH, NGRN, TLE1, GADD45B, KRT14, RGS2, PRR15L, TSC22D3, MRPS27, TCEAL4, TEX10, BID, TARBP2, DNAJC15, HERC6, SETMAR, CD2,
NFIL3, REXO2, EDN1, RPA3, INTS13, PPIC, PLPP1, SNX2, SLC9A1, RIOK2, GHR, AP3S1, DCAF17, CCDC91, UBA3, MED21, CCL13, CAPRIN2, EFNA3, MAGI1, NUDT1, DNAJB1, WASHC3, GLUL, VPS51,
PSMD6, KCNJ8, CYP20A1, CHMP4B, DCP2, BCS1L, CCL23, HSPB1, INTS15, OXCT1, CHFR, RNFT1-DT, ZSCAN5A, SLC61A1, GOLGA8F, SERPINF1, GNPDA1, ETNK1, PRKAG2, NUP107, CNN1, ANXA4, HARS1, DDX11, SDHAF3,
CAPN1, DDX43, ZNF33B, MRPL11, F5, GTF2E1, ZNF669, MFAP5, UGT1A10, ECSIT, AHCY, CILP, VPS45, ESD, NSUN5, UQCRC1, PLA2G2A, HSD17B10, RBM42, ECM2, HOXB3, ZNF165

Gene list: CRCGN016_MCF10A.TP53.M_24H:P02
chlormadinone acetate 33.04 um perturbation at 24 h in MCF10A.TP53.M (Carcinogenome)
